Gene set: CPC005 VCAP 24H-n-ethylmaleimide-10.0
Species: Homo sapiens
Database: Enrichr library LINCS L1000 Chem Pert
Set type: genes differentially expressed after treatment with a drug or compound
Resource: https://clue.io/

Up-regulated or higher (13):
- HAVCR1 (hepatitis A virus cellular receptor 1)
- ADCK2 (aarF domain containing kinase 2)
- DTNA (dystrobrevin alpha)
- ZXDB (zinc finger X-linked duplicated B)
- ARID3B (AT-rich interaction domain 3B)
- DR1 (down-regulator of transcription 1)
- BMP15 (bone morphogenetic protein 15)
- FKBP1A (FKBP prolyl isomerase 1A)
- ARID1A (AT-rich interaction domain 1A)
- ZXDC (ZXD family zinc finger C)
- CACNB2 (calcium voltage-gated channel auxiliary subunit beta 2)
- APOF (apolipoprotein F)
- XK (X-linked Kx blood group antigen, Kell and VPS13A binding protein)

Down-regulated or lower (11):
- ZNF862 (zinc finger protein 862)
- ASGR2 (asialoglycoprotein receptor 2)
- FRZB (frizzled related protein)
- BRCA2 (BRCA2 DNA repair associated)
- ASH1L (ASH1 like histone lysine methyltransferase)
- CSTF1 (cleavage stimulation factor subunit 1)
- C2orf68 (chromosome 2 open reading frame 68)
- NT5C (5', 3'-nucleotidase, cytosolic)
- APOC4 (apolipoprotein C4)
- RAB27A (RAB27A, member RAS oncogene family)
- BCAN (brevican)
